Organism: Homo sapiens
Source: Harmonizome dataset NIBR DRUG-seq U2OS MoA Box Gene Expression Profiles
Set type: drug perturbation
Association: gene-drug perturbation associations by differential expression of gene following drug perturbation
Measurement: gene expression by RNA-seq

Increased expression (2):
GPX4, ARF6

Decreased expression (1):
- MAGED1 (MAGE family member D1)

Gene set: AE-65-LV28_0.01uM
Dose=0.01uM, Ketotifen (Novartis, 3827)
Link: https://pubchem.ncbi.nlm.nih.gov/compound/3827
